Organism: Homo sapiens
Source: Enrichr library LINCS L1000 Chem Pert
Set type: genes differentially expressed after treatment with a drug or compound
Resource: https://clue.io/

Up-regulated or higher (123):
TPD52L1, MAN2B1, APOD, CLIC3, PLAAT3, SRPX, EEF1A2, TRIL, TSPAN13, F3, GLRX, BTG2, DUSP1, MVP, DAAM1, EZR, RGS2, SERPINB1, HMOX1, RAB29, BASP1, ABCA7, RBKS, PDK4, FBLN5,
NR4A2, IGFBP5, LIPA, CRIP2, ACTG2, NR4A1, LMO3, WDTC1, ITM2A, CYFIP2, SKIC2, AKR1C1, BDNF, DNAJB2, PCSK5, TRIB2, BZW2, HBB, PLA2G2A, TAX1BP1, PLAU, NEAT1, PALLD, CLDN10, P4HA2,
F2RL1, CD55, CCN1, PIK3C2B, TXNRD1, FABP4, AGT, CAV1, NR2F1, PRSS23, CHIC2, DCN, ASMTL, IDS, NFIL3, LBH, UCP2, ATP1B1, PTPRG, PCDH9, CCN2, MAN1A1, AREG, RBP1, VAT1,
PRKAG2, LRRC17, DEPTOR, FOXO4, SNAP25, ABCA1, NRDC, PEG10, SMAD3, FILIP1L, CTSC, IFI6, ADH1B, TRPS1, ETV1, G0S2, ISOC1, PPP3CA, CD24, IRS1, RRAD, GSTA1, MMD, COL1A1, MAP1B,
MAOB, LGMN, SEMA3A, ITPR3, BBOX1, EPHA3, CORO1A, SGCE, EPHX1, BAG2, MMP1, PLS1, DES, PBXIP1, ISG15, ADAM19, HSPB8, FUT8, DYNLT3, HSDL2, ALDOC, KIAA0485, MMP3

Down-regulated or lower (62):
- ADI1 (acireductone dioxygenase 1)
- ALDH5A1 (aldehyde dehydrogenase 5 family member A1)
- APOBEC3B (apolipoprotein B mRNA editing enzyme catalytic subunit 3B)
- BIRC5 (baculoviral IAP repeat containing 5)
- C2CD5 (C2 calcium dependent domain containing 5)
- CCDC86 (coiled-coil domain containing 86)
- CCNA2 (cyclin A2)
- CCND1 (cyclin D1)
- CDC25A (cell division cycle 25A)
- COL4A2 (collagen type IV alpha 2 chain)
- CSTA (cystatin A)
- CTNND1 (catenin delta 1)
- DCK (deoxycytidine kinase)
- DDX3Y (DEAD-box helicase 3 Y-linked)
- DEK (DEK proto-oncogene)
- DUT (deoxyuridine triphosphatase)
- ENPP2 (ectonucleotide pyrophosphatase/phosphodiesterase 2)
- ERBB3 (erb-b2 receptor tyrosine kinase 3)
- FGFR2 (fibroblast growth factor receptor 2)
- FKBP11 (FKBP prolyl isomerase 11)
- FOXM1 (forkhead box M1)
- FXYD3 (FXYD domain containing ion transport regulator 3)
- GRWD1 (glutamate rich WD repeat containing 1)
- GSAP (gamma-secretase activating protein)
- HDGFL3 (HDGF like 3)
- HGSNAT (heparan-alpha-glucosaminide N-acetyltransferase)
- HLA-DQA1 (major histocompatibility complex, class II, DQ alpha 1)
- HMGB2 (high mobility group box 2)
- HSPA8 (heat shock protein family A (Hsp70) member 8)
- IFITM2 (interferon induced transmembrane protein 2)
- IFITM3 (interferon induced transmembrane protein 3)
- IGFBP7 (insulin like growth factor binding protein 7)
- IGL (immunoglobulin lambda locus)
- KIF20A (kinesin family member 20A)
- KIF5B (kinesin family member 5B)
- KRT17 (keratin 17)
- KRT5 (keratin 5)
- LEPR (leptin receptor)
- MAD2L1 (mitotic arrest deficient 2 like 1)
- MAFF (MAF bZIP transcription factor F)
- MICALL1 (MICAL like 1)
- MOK (MOK protein kinase)
- MRPL15 (mitochondrial ribosomal protein L15)
- NIP7 (nucleolar pre-rRNA processing protein NIP7)
- NSMAF (neutral sphingomyelinase activation associated factor)
- OBSL1 (obscurin like cytoskeletal adaptor 1)
- PON3 (paraoxonase 3)
- QDPR (quinoid dihydropteridine reductase)
- RCN1 (reticulocalbin 1)
- RPIA (ribose 5-phosphate isomerase A)
- RRM2 (ribonucleotide reductase regulatory subunit M2)
- SORBS3 (sorbin and SH3 domain containing 3)
- SPARC (secreted protein acidic and cysteine rich)
- SRSF7 (serine and arginine rich splicing factor 7)
- TLCD3A (TLC domain containing 3A)
- TLR4 (toll like receptor 4)
- TNPO1 (transportin 1)
- TOP2A (DNA topoisomerase II alpha)
- TP53 (tumor protein p53)
- TYMS (thymidylate synthetase)
- USP22 (ubiquitin specific peptidase 22)
- ZMYND11 (zinc finger MYND-type containing 11)

Gene list: LJP008 A375 24H-rocilinostat-10
